Organism: Homo sapiens
Source: Harmonizome dataset LINCS L1000 CMAP Signatures of Differentially Expressed Genes for Small Molecules
Set type: small molecule perturbation
Association: gene-small molecule associations by differential expression of gene following small molecule perturbation
Measurement: gene expression by L1000 assay

Increased expression (121):
IDH2 ABCG2 CD14 JMJD6 PAPSS2 CDKN1A WIPI1 KIF1A GUK1 CITED2 CYB5R1 SLC1A1 VNN1 ADRB2 ISG15 C1QA FAM107A RGS16 NFIL3 SERPINB9 SLC24A3 ANOS1 ITM2C ROGDI G6PD
UCP2 C14orf132 CETN2 NEU1 SCPEP1 SULT1A1 SLC46A3 GADD45B FADS3 ALOX5AP PPP1R3C ADIRF LIPA NR2F1 PTPRD ITM2A IFI27 MSMO1 TSPAN13 EPHX1 RAD9A IFI6 ALOX5 AGT C1QB
FOXF1 GLRX EIF5A FDFT1 CFD GSN YPEL5 1060P11.3 IDI1 PLA2G15 PBXIP1 BBOX1 RUBCNL MAP1LC3B PLS1 ATP6V1D DSTN AAMDC MVP EZR RHOB TIMP3 CLDN10 CALM1 WFS1
DLK1 PTGDS ABAT IFRD1 SC5D MGST3 TUBB2A TSPAN12 GATA6 NAGK TSPAN7 JPT1 S100A8 MLF1 H1-2 FGFR2 LGALS3 MSRB1 NOSIP TUBA1A PLIN2 CAP2 CLU NCF2 RARRES2
KRT19 FCER1G FABP1 POR FBP1 HSPB8 FOXO4 GALC EFHD1 MARCHF2 ALDOC DHCR7 CYFIP2 RGS2 TYROBP HSPA1A LYZ LCN2 SRGN TFRC MICAL1

Decreased expression (75):
AGTR1 AKAP8 APOBEC3B ATF1 BMAL2 CBFB CBR3 CCNA2 CCND1 DCTD DDX21 DUSP4 EMP3 EREG EXOSC4 FBN1 FKBP11 FOSL1 GABPB1 GBE1 GEMIN4 GRWD1 GSAP HMGA2 HOXA10
HOXB7 IGFBP6 ILF3 IRS2 JADE2 KEAP1 KRT14 KRT17 KRT6A KRT6B LAMC1 MAFF MCTP1 MECOM MICALL1 MLLT11 MOK NETO2 NID1 NREP NRIP1 NRN1 NSMAF NUP62 OBSL1
PARP2 PFAS PLK1 PPIF PTPN12 PTPRZ1 RAB13 RBM3 RCN1 RRS1 RSL1D1 SFRP1 SLC7A1 SNRPE SPRR1B SPRY2 SYNCRIP TCERG1 TFB2M TIMM13 TLCD3A TSR1 TYMS USP22 WDR82

Set: BRD-K52522949_-666_A375_6.0_h_10.0_um
